Mva Anti-Apoptotic B13R Humoral GSE119884 1
Mus musculus, Enrichr library RNAseq Automatic GEO Signatures Mouse

Study: GSE119884
Set type: genes differentially expressed between conditions of a GEO RNA-seq study

Up-regulated or higher (250):
1110059E24Rik, 2010315B03Rik, 2610524H06Rik, 2700099C18Rik, 3110070M22Rik, 4930431P19Rik, 4930518I15Rik, 4930522L14Rik, Abraxas1, AC125149.3, AC132444.2, AC132444.4, AC133103.6, Anapc4, Apobec1, Arhgap8, Arpc5l, Arrdc3, B9d2, BC004004, BC064078, Bckdk, Bcl2a1a, Bcl2a1b, Bcl3,
Bend5, Bmf, CAAA01180111.1, Cacnb3, Capg, Casp1, Cd40, Cdc16, Cdk2ap1rt, Cdkn2b, Cenpb, Chlsn, Cirbp, Clic4, Cln5, Coa7, Cops5, Coq8a, Cpt2, Ctsh, Ctss, Cxcl16, Cym, Cyp4v3, Defb52,
Dhx58, Dnase2a, Dph7, Dync2h1, Dynlt2a2, Ell3, Epsti1, Faap24, Fam174a, Fanca, Fcrla, Fdxacb1, Fignl1, Fra10ac1, Gadd45b, Galnt11, Gins2, Glcci1, Glmn, Glod4, Gm12250, Gm14295, Gm3604, Gm7993, Gspt2,
Gtf3c3, H2-Aa, H2-Ab1, H2-DMa, H2-DMb1, H2-DMb2, H2-Eb1, H2-M2, H2-Oa, H2-T22, H2-T23, H3f3b, Hmgn1, Hnrnpa1, Ifi206, Ifi27l2a, Ifi30, Ifitm10, Ighd, Ighv1-12, Igkv12-46, Igkv14-100, Igkv15-103, Igkv17-127, Igkv3-2,
Igkv4-72, Igkv4-91, Igkv8-21, Igkv8-30, Igkv8-34, Il15, Insl6, Irak3, Irf9, Irgm1, Kif9, Kmo, Knstrn, Lgals8, Lipo2, Lrr1, Ly6a, Ly6c1, Ly6c2, Ly6e, Ly86, Lyn, Mad2l1, Magohb, Map10,
Marcksl1, Mcat, Miso1, Mmadhc, Mphosph6, Mreg, Ms4a4c, Mterf4, Mul1, Mybpc2, Myl6b, Naaa, Napsa, Necap1, Nfu1, Nmral1, Nuak2, Nucb2, Nudt17, Nup42, Oas1a, Oas1b, Odc1, Ogfod3, Osgepl1,
Parl, Pctp, Pex2, Pgls, Phf11a, Phf7, Pias2, Pira1, Pkib, Pkig, Pla2g2d, Plac8, Pnp, Poli, Polr2m, Polr3h, Psmd9, Rab26, Rab32, Rab7b, Rad51ap1, Rad9b, Rbm3, Rdh14, Rfc3,
Rftn2, Rgl1, Rnase6, Rnf130, Rnf185, Rogdi, Rtp4, Rwdd3, Rxylt1, Samhd1, Scart1, Scimp, Serinc3, Serpina3f, Serpina3g, Serpinb1a, Spic, Sh3bp2, Sirt3, Skap2, Slamf7, Slc14a1, Slc22a15, Slc25a1, Slc2a1,
Slc35b2, Slc41a2, Slc46a3, Lat2, Smim14, Snapin, Spata24, Ssc4d, Stoml1, Stoml2, Strip2, Stxbp2, Syngr2, Sypl1, Tasl, Tcf4, Tcta, Thumpd2, Timm22, Tk2, Tmem140, Tmem17, Tmem192, Tmem50b, Tnni2,
Top6bl, Tor3a, Tpst1, Trex1, Trgc1, Trim30c, Tsr2, Txndc5, Uap1l1, Unc93b1, Usp18, Xaf1, Zdhhc4, Zfand1, Zfp1008, Zfp119b, Zfp239, Zfp296, Zfp52, Zfp617, Zfp960, Zfp97, Zfp974, Zmynd15, Znhit2

Down-regulated or lower (250):
Abca7, Abcc5, Abcf1, Acbd3, Acin1, Acrbp, Adcy7, Adgre5, Ago2, Akap11, Akap8l, Arhgap29, Arhgap39, Arid1a, Armc6, Atg2a, Azi2, Baz1b, BC068281, Brd2, Brpf3, Btg2, Cacnb1, Cbl, Cbx6,
Cc2d1a, Ccdc117, Ccdc134, Ccdc137, Ccdc82, Ccdc88b, Ccdc88c, Ccnd2, Cd40lg, Cdc37, Cdc5l, Cdc73, Cdyl, Chd3, Chd4, Chmp7, Cnga1, Col4a1, Crtc3, Csrnp2, Cxxc1, Dcun1d2, Dhrs13, Dnaaf5, Dnaja1,
Dnajb1, Dnm2, Dnmt3a, Dop1a, Dusp11, Dynll1, Dyrk1a, Eln, Entr1, Epas1, Exoc6b, Exog, F2rl1, Fam193b, Fam222b, Fam78a, Fasn, Fbrs, Fbxo42, Fhip2a, Fkbp4, Fmnl1, Foxk1, Fyb1, Gimap8,
Gja4, Gm15459, Gm15542, Gm16505, Gpr132, Gramd1a, H2ac19, H2bc18, H4c16, H4c18, H4c3, Habp4, Hectd4, Herc1, Hjurp, Hsd11b1, Hsf1, Hsp90aa1, Hspa8, Hsph1, Igfbp3, Igflr1, Il27ra, Il6ra, Inpp5b,
Ints13, Itga6, Itgb2, Itpkb, Jun, Kat2b, Kif21b, Klc1, Kmt2a, Kmt2d, Kpna1, Ldlrap1, Lmtk2, Lrrc42, Lrrc8a, Ltbp4, Magee1, Mamdc4, Map7d1, Mast3, Maz, Mcmbp, Men1, Mettl3, Mfng,
Mllt1, Mllt10, Mmrn2, Mob3c, Mxd4, Nab1, Nab2, Nbeal2, Noa1, Nob1, Ntaq1, Orai1, P4ha1, Pafah1b1, Pak2, Paqr8, Pbx2, Pds5a, Pglyrp2, Phf23, Pik3r1, Pja1, Plcb2, Plcg1, Plcxd2,
Plvap, Ppargc1b, Prdm10, Prex1, Prkcsh, Prpf38b, Pstpip1, Pwwp2a, Rab11fip3, Rad52, Rasgrp2, Rbm12b2, Rbm19, Rbm5, Rdx, Rgs14, Rgs3, Rinl, Rmc1, Rmp64, Rnf10, Rps6kl1, Rtn4rl1, Safb, Saraf,
Sbf1, Selplg, Senp2, Sh3gl1, Skil, Slc1a5, Slc25a42, Slc25a45, Slc2a4rg-ps, Slc38a12, Slc39a7, Slc4a2, Smad7, Smurf1, Snrnp70, Spast, Spen, Spn, Spns1, Sptan1, Sptbn1, Srf, Srpk1, St3gal1, Stip1,
Stk38, Sytl2, Tagln2, Tbc1d10b, Tbc1d2b, Tdrp, Tecpr1, Tent5c, Tet3, Thy1, Tle3, Tln1, Tmc6, Tmc8, Tmem63a, Tmx4, Tnc, Tnrc6c, Tob1, Tob2, Tpst2, Tra2a, Trav6n-5, Trbv31, Trim11,
Tspan14, Tstd2, Tubgcp6, Ubfd1, Ubn1, Ubr4, Ubtf, Vipr1, Vps26b, Vps37b, Wrn, Xylt2, Zbtb11, Zbtb35, Zbtb7b, Zc3h11a, Zdhhc9, Zfp275, Zfp280c, Zfp598, Zgpat, Zhx3, Znrf1, Znrf3, Zw10
